Organism: Homo sapiens
Source: Harmonizome dataset NIBR DRUG-seq U2OS MoA Box Gene Expression Profiles
Set type: drug perturbation
Association: gene-drug perturbation associations by differential expression of gene following drug perturbation
Measurement: gene expression by RNA-seq

Increased expression (1):
- RHOG (ras homolog family member G)

Decreased expression (1):
TRIAP1

Gene list: AA-47-BS40_0.01uM
Dose=0.01uM, Zardaverine, Phosphodiesterase IV Inhibitors;Phosphodiesterase III Inhibitors targeting PDE3A, PDE3B (Novartis, 5723)
Link: https://pubchem.ncbi.nlm.nih.gov/compound/5723
